Increased/decreased resistance to oxidative stress in HEK-293, Hydrogen Peroxide (H2O2) 0.5 mM
Homo sapiens, BioGRID ORCS

Genes with a negative CASTLE effect are depleted upon KO in response to oxidative stress. Genes with a positive CASTLE effect are enriched upon KO in response to oxidative stress.

Cells: HEK-293 (Embryonic Kidney Cell Line)
Setup: Drug Exposure, 6 Days, Hydrogen Peroxide (H2O2) 0.5 mM
Phenotype: response to chemicals
Library: GECKO v2 (CRISPRn, knockout, Cas9)
Format: Pool, positive and negative selection
Genes scored: 14071
Analysis: CasTLE
Hit criterion: Score.3 (p-Value) < 0.05
Study: Li H (2021), PMID 33110234

Hits (968):
SPRY3, ADPRHL1, SLC25A30, USP42, INTS11, CNTN5, GJD2, ASCL5, DRG2, PCGF5, MUCL1, PGLYRP2, AMELX, PMS1, UTS2B, ZNF208, MIR421, AGBL4, RFC5, PDCD4, LTF, PAWR, CEP170B, TRIM38, PHYHD1,
TNFAIP2, ESPN, PCGF1, MIR3927, MT1G, PAQR5, PRDM13, UBE2G2, GALNTL5, CHMP2B, ZNF135, ARHGEF19, GATD3, HUNK, AKAP17A, ABCB1, MIR30B, ZSWIM7, SMIM20, PTHLH, MIR6717, ARHGAP5, FHIP1A, C6orf52, MIR325,
EIF4E2, CIAO2A, SLC37A2, STAMBPL1, SACS, KDM5A, TBC1D10B, ZNF14, SEMA5A, MCOLN2, ZCCHC13, ZFAT, LGALS2, CEP162, GINM1, TENT2, MIR4795, GZF1, ATP6V1G2, ARPC4, TOPBP1, RPAP3, IFNK, OR1J2, KIF19,
ASMT, MIR4297, MIR4539, MIR1911, TMEM144, TM2D1, SELENOI, KPRP, NCK2, F13A1, BLM, CALR, UGT1A1, MIR4684, MIR8071-2, MKRN3, MIR8071-1, MIR518C, SLC18B1, LMO7, PAGE5, GASK1B, MIR6132, FNDC1, DET1,
ARPC4-TTLL3, PCDHB14, PGAM5, TPD52L1, SPAG11A, PLCXD1, ARMCX6, CDC25B, CDCP1, ZNF100, SEMA4G, CCL21, PHRF1, RGL1, CSTF2T, IFT57, C1orf174, ZAR1, MEI1, PKD2L1, TNC, SCUBE2, MIR1286, OR8J3, IL3RA,
ATP13A4, MIR6860, MT1E, UXS1, TBX3, DEFA3, DEFA1, MIR8075, DEFA1B, MIR4676, PSMG4, MIR668, HSD3B2, PSMA1, MIR5009, PTOV1, UGT1A9, UGT1A6, UGT1A10, SPATA31A3, UGT1A5, UGT1A8, UGT1A3, UGT1A7, UGT1A4,
TAS1R1, KBTBD7, LRRC43, MIR516B1, ME2, STAG1, MIR522, ELSPBP1, MAP3K9, TIMM8B, ZNF791, RRM2B, SMN2, SERPINB4, SLC25A19, AGPAT5, SRBD1, ALKBH2, BNC2, FOXS1, GDPD2, TES, PPP2R3B, PRKAA1, MIR4797,
DST, PLAGL2, PARVB, CWF19L1, MTMR1, SERTAD4, RHOBTB3, ZNF221, BSDC1, PLD4, EIF3CL, EIF3C, MIR6762, ISCA1, TRAF3IP3, RPS4Y1, MAGEB1, CPLANE2, HM13, ARHGEF12, AGMO, PIP5K1B, MIR4529, NMRK1, MIR19A,
HEXD, MIR320C2, ABRAXAS2, ABHD12, TMEM220, CEBPB, MIR135A1, KCNJ2, SLC25A4, HCLS1, ANK2, USP17L21, USP17L19, USP17L12, LRRC3, CEP83, MLLT6, LRTM3, MIR8073, ACTA1, NCKIPSD, OR2G2, DNMT3L, MIR4800, STEAP1B,
CNTN4, MIR3691, BOD1, SOX7, ATG4B, SFT2D2, KRTAP12-4, MIR4768, JADE2, CD99, CCDC134, STPG1, MTA3, UBE2J1, CCR4, SMG7, ZNF486, CCDC85B, GCKR, TBC1D2B, SULT1A2, NUP98, NYAP2, RPGRIP1L, ETV5,
RAB11FIP3, TFRC, HAMP, SIGLEC10, WNT3A, TMEM190, CLDN1, AFG2A, TYW5, COX16, RPLP1, SFXN4, DHDH, IER3IP1, S100A16, BZW2, BRWD1, CCL26, ANKRD52, POU5F1, TIAM2, TRIML1, MIR520B, MIR4505, MIR3915,
SCIMP, RAB11FIP1, PCYOX1, MIR519A2, SAMHD1, SEL1L3, MXRA7, KCNK9, PPARGC1A, UBR7, TGM4, PXK, GLYATL2, STAT5B, LPGAT1, NIM1K, MIR6089, RAB3GAP2, ZZZ3, TBCK, ELK1, RHOT2, LAMTOR1, IDI1, DARS2,
IZUMO3, TRIM16L, LIMS4, TOR4A, LIMS3, SMN1, CTAGE6, CIMIP7, NPM3, KLF12, MIR3174, ACVR1C, NOP9, LNX2, HYI, INS, H2AC13, SLC4A8, DAZ4, DAZ1, MIR548AY, DAZ2, DAZ3, VAMP7, NFE2L3,
ATG3, NUP210, ASB1, SLC16A14, ARHGAP32, UQCR10, MRPS7, ZNF862, LINGO1, AATF, FCRL4, TMEM105, ALOX5, TCAIM, A2M, UTP14C, SLC35B3, CD274, NXPH2, ZNF69, MIR6821, MIR4690, CCDC178, ZNF841, SLC33A2,
PNPLA5, FAM78A, NPBWR2, BACC1, CCDC171, MIR4672, PGLS, PCDH17, RFX7, RBMY1A1, DNAH11, MIR4752, MIR3605, CST2, NLRP5, RBM11, NCK1, PCYT1B, TMCO6, HAS2, CEP89, BCAT1, HPR, SCAF8, KLF11,
WDTC1, SUPT3H, PTPRE, MGARP, PAFAH2, ODAD4, WDR7, BRDT, FBXO10, EMB, SAMD4A, MIR634, SPANXA2, WTIP, CRTAM, SLF2, TMEM98, DNASE2B, ERLN, SERTM1, TNIP2, NAIP, TRMT2A, COX7A1, MIR7702,
FGD5, OR56B1, MIR301B, GPR52, MIR3689E, KIAA1958, GNAI2, USH2A, TUSC3, MIR548AN, NDP, P2RY8, CDH12, FARP1, EXOC3L4, MIR4473, LRRC74A, ANKRD46, POLR2G, MIR1226, PRAMEF15, SMPDL3B, ADGRE3, PRAMEF9, LAIR1,
USP17L2, KIF26B, ZNF84, BEX2, SSBP1, PIP, MIR4303, TIRAP, DNAAF11, HEG1, USP17L11, USP17L17, USP17L27, USP17L24, USP17L20, USP17L22, USP17L25, USP17L28, USP17L30, USP17L26, USP17L18, USP17L29, DMAP1, STAT5A, NEB,
RASSF5, ATP6AP1, NGRN, ARVCF, TAS2R46, GLMP, COMMD2, SENP7, MIR1281, TTK, RGR, CALN1, SPAM1, ZNF280C, POR, OR52E6, XRRA1, MIR150, DCPS, MED11, SFRP2, RPL39L, WDR19, BTNL3, FCHO1,
WNT9A, COQ3, MIR6770-1, PLLP, MIR6770-2, TMEM232, PDE3A, ZNF578, TXNDC5, ATP4A, FOXN3, TTC39A, FABP7, SPATA31A7, PLOD2, DGKD, AP1M2, TMUB1, CES4A, SRRM1, PALM, CHMP5, ARHGAP18, TMEM260, DGUOK,
CRB2, BMP15, UHMK1, ABHD16A, CNBP, MYO5C, CRYBG1, OR5D18, SAMD10, AK3, SSC4D, OR10G2, SIDT2, ACTB, MIR7111, MIR509-3, ASTL, PER3, SUCLG1, MIR299, FNBP1, ZNF25, DRD5, C9orf40, RPS25,
PCDH9, LIPN, SS18L1, HBS1L, FAM157B, SPINK13, SNX19, PSMA7, IL13RA1, CALML4, PTCRA, SCGB1D4, MIR3688-2, MIR3688-1, FRMPD1, DOCK5, MIR3909, SBSN, C2orf68, MAGEB17, TINAGL1, PKN2, H2AC17, NDFIP2, OR6B3,
TSPAN16, DNAJC15, SLC25A38, SNIP1, NCOA5, TMX3, FAM241A, FOXL1, RBP7, FGF17, OR51I1, MIR4273, CORO1B, DYNC1I1, ANXA2, MIA, KIF9, ARHGAP8, TSPAN18, NCR3LG1, IP6K3, DENND2D, VMP1, ZNF408, NT5C1B,
MIR3177, SLC25A45, NEMP1, MIR1288, GCFC2, MVD, NINJ2, RAB6B, TBPL2, PRDX3, MIR151B, OR3A2, NR3C1, IGFBP4, KERA, ITM2A, THAP5, MUC12, MIR4678, ANKRD28, NAA40, C2orf72, TBC1D22A, C4BPA, RNPS1,
KAAG1, C9orf50, SPTA1, ZSCAN21, RTN3, PPFIA3, LYAR, OR10V1, PARP11, NCKAP1, CKMT1A, CLCA4, ATP10D, CEP44, CPLX2, RPS27L, TMEM167B, PON2, LIG3, EBF2, C18orf54, PI4KB, SKIC8, KRTAP13-2, NCOA1,
GPC4, PRSS36, OR6Y1, ZSCAN25, NDST3, USP3, XAGE2, AFTPH, ACOD1, TMEM212, GAA, LMBR1L, MIR8064, CA6, SLC6A2, AVPR1A, FAM153A, CPLANE1, SEPTIN6, GALNS, PNRC2, EFCAB12, SLC16A6, SLC5A10, CAVIN2,
PRB3, OR51I2, GCLM, LINC02875, PCGF2, SGSH, USE1, TRABD2A, DYNLT5, TIMCC, TFDP2, DPM1, PRY2, KIRREL1, RINT1, LRIG1, MED13, ST3GAL5, SMARCC1, ATP1B1, WDR31, FAR2, MIR3179-3, OSBPL10, DND1,
HDAC2, ACSL1, SMYD3, UBA2, TCERG1L, DUSP2, OXSR1, DEFB128, ZNF256, MMP8, OR8I2, ZNF653, NOX5, TRIM16, WDFY2, OAS1, SAG, FAM228A, BAHD1, DQX1, USP18, CCR5, C6orf163, PTGES3, USP30,
BAGE5, NYAP1, BAGE4, AKAP7, SPANXA1, FKBP9, EMP3, GSTM5, STK39, CHRFAM7A, MIR4279, SIAE, ALDOC, MYH13, SLX1B, CBLIF, MIR203B, HNRNPCL1, ARMCX4, SLX1A, HNRNPCL3, TLE3, RPS19, EVC2, MIR6715A,
MIR431, TSPYL2, APLP2, ANP32B, SPATA31A5, MIRLET7G, TRAPPC12, MIR6715B, POLR2D, TSPY2, ODF4, KRTAP10-4, SLC25A35, RANGRF, C1QL1, AIFM2, NOMO1, MIR335, SFN, CALML3, TRPV3, TRIM33, ACOX3, DCAF6, ROPN1B,
CDH10, TCEAL9, UGT2A1, UGT2A2, CFAP100, UBP1, APP, EXO1, ITM2B, PCSK1, FLI1, AHCYL1, LSS, FSCN3, FARS2, MIR4324, TYROBP, DNASE2, ACTN2, TTC1, TMCC1, RARS2, MUSTN1, RAD23B, YTHDF3,
MIR5008, CHAD, KANSL1L, MAGEA2B, OR6C1, CCN2, KRT10, GSTT2, CLIC5, DNAJC21, SLC4A4, TTLL10, FKBP8, MIR4661, CCDC137, ACE2, MPND, PLPBP, SAC3D1, RET, ASAP1, TAF1D, GPR32, KRTAP12-2, GYPE,
MIR200C, ACLY, ELANE, SLC18A1, TMF1, MIRLET7A1, DEFB127, MINDY3, BRCC3, GNG2, NR3C2, AK1, MIR3677, PRPF6, TSG101, HIVEP1, PPP1R42, OR4F5, MOSMO, OXLD1, WWC1, GPR82, OR9A2, MIR4330, RABL6,
RCOR3, EML4, C11orf24, ICA1L, BAZ2A, SULT2A1, OR4K15, SLC48A1, ASAP3, KCNJ11, MOGAT1, MIR5680, CDIN1, APRG1, MYOZ2, BANP, CCDC71L, CCNG1, PLA2G4B, TRIM24, XAGE1A, XAGE1B, LINC03106, SPDEF, TRIM29,
MIR3689A, RAI14, MIR3944, TBC1D26, DYNLT2B, NEK8, MIR153-2, PRSS8, PRORP, CRISP3, FAM229B, MIR153-1, STXBP1, ENY2, EIF4G2, CBL, HIBCH, CHP2, CLPSL2, TIMMDC1, SMCR9, EDNRB, MIR6871, STXBP5, ETF1,
LDLR, GPAA1, MRPS31, TSPY3, ARHGEF37, SEPTIN10, CDC42SE1, ADIPOR2, ZRANB2, DHX34, ARHGEF15, TGM7, BCR, GNE, PCBP3, MVB12B, SLC7A11, OR6K2, FBXW11, MROH8, AADACL2, SLC25A44, MMP2, GMPR, HERC6,
CTRB1, LY6S-AS1, OPTC, SERTAD3, WIPI1, THOC7, MIR548AE1, KBTBD12, ZPBP, LINGO3, MIR1264, COL23A1, TMEM94, PDZRN3, ZNF688, CCDC80, FCMR, RABL2B, HIPK1, MIR586, SLC16A13, NCMAP, MIR1203, LCA5, GPR17,
SNX10, CNOT2, RAB21, CNOT4, TOX, SDF2L1, C1QTNF6, TGM1, SAMD3, FAM25G, IFNA6, FAM25C, MIR8070, SYDE1, TIAL1, SLC25A39, CMC4, BRS3, TMBIM6, EXT2, RBBP7, MBD5, C2orf76, DPYSL5, GNAT3,
TIPE2, ALPI, C19orf84, CALB1, MIR511, PLA2R1, DUSP13B, BRD3, BPIFA2, MFF, KCTD8, IFT20, RGP1, NABP2, ITGB7, ECHDC2, CPEB2, PEX11A
